Gene list: CPC016 NEU 24H-spiperone-10.0
Species: Homo sapiens
Database: Enrichr library LINCS L1000 Chem Pert
Set type: genes differentially expressed after treatment with a drug or compound
Resource: https://clue.io/

Up-regulated or higher (80):
- ACHE (acetylcholinesterase (Yt blood group))
- ADAM11 (ADAM metallopeptidase domain 11)
- ADCY2 (adenylate cyclase 2)
- AKAP1 (A-kinase anchoring protein 1)
- AKIRIN2-AS1
- AKR1A1 (aldo-keto reductase family 1 member A1)
- ANKRD26 (ankyrin repeat domain 26)
- ARHGAP35 (Rho GTPase activating protein 35)
- ARHGEF6 (Rac/Cdc42 guanine nucleotide exchange factor 6)
- ARMC9 (armadillo repeat containing 9)
- ASPH (aspartate beta-hydroxylase)
- ATN1 (atrophin 1)
- ATP5PO (ATP synthase peripheral stalk subunit OSCP)
- ATP6V0A2 (ATPase H+ transporting V0 subunit a2)
- BZW2 (basic leucine zipper and W2 domains 2)
- C5 (complement C5)
- CAP2 (cyclase associated actin cytoskeleton regulatory protein 2)
- CCDC93 (CCC complex scaffolding subunit CCDC93)
- CCL5 (C-C motif chemokine ligand 5)
- CD44 (CD44 molecule (IN blood group))
- CDKN1C (cyclin dependent kinase inhibitor 1C)
- CNDP2 (carnosine dipeptidase 2)
- CRB1 (crumbs cell polarity complex component 1)
- CRH (corticotropin releasing hormone)
- CTRB2 (chymotrypsinogen B2)
- EPB41L1 (erythrocyte membrane protein band 4.1 like 1)
- ERVMER34-1 (endogenous retrovirus group MER34 member 1, envelope)
- FBLN1 (fibulin 1)
- FBXO11 (F-box protein 11)
- GAD2 (glutamate decarboxylase 2)
- GDI2 (GDP dissociation inhibitor 2)
- GNL3L (G protein nucleolar 3 like)
- HIF1A (hypoxia inducible factor 1 subunit alpha)
- IFNA2 (interferon alpha 2)
- ITFG2 (integrin alpha FG-GAP repeat containing 2)
- JPT2 (Jupiter microtubule associated homolog 2)
- KAT7 (lysine acetyltransferase 7)
- KHDC4 (KH domain containing 4, pre-mRNA splicing factor)
- KHDRBS3 (KH RNA binding domain containing, signal transduction associated 3)
- KLRD1 (killer cell lectin like receptor D1)
- LIMS1 (LIM zinc finger domain containing 1)
- MAN2B1 (mannosidase alpha class 2B member 1)
- MAU2 (MAU2 sister chromatid cohesion factor)
- NCK2 (NCK adaptor protein 2)
- NFIB (nuclear factor I B)
- NR0B1 (nuclear receptor subfamily 0 group B member 1)
- PDE4DIP (phosphodiesterase 4D interacting protein)
- PIK3R3 (phosphoinositide-3-kinase regulatory subunit 3)
- PLEKHH3 (pleckstrin homology, MyTH4 and FERM domain containing H3)
- PLS3 (plastin 3)
- PLXNB1 (plexin B1)
- PNKP (polynucleotide kinase 3'-phosphatase)
- PODXL (podocalyxin like)
- PRY (PTPN13 like Y-linked)
- PSMA7 (proteasome 20S subunit alpha 7)
- PSMD4 (proteasome 26S subunit ubiquitin receptor, non-ATPase 4)
- RETREG2 (reticulophagy regulator family member 2)
- RHPN1-AS1 (RHPN1 antisense RNA 1)
- RNASEH2A (ribonuclease H2 subunit A)
- RPL31 (ribosomal protein L31)
- RRP1B (ribosomal RNA processing 1B)
- SLC11A2 (solute carrier family 11 member 2)
- SLC22A1 (solute carrier family 22 member 1)
- SLC25A46 (solute carrier family 25 member 46)
- SLC30A10 (solute carrier family 30 member 10)
- SLC38A6 (solute carrier family 38 member 6)
- SNAPC3 (small nuclear RNA activating complex polypeptide 3)
- SPPL2B (signal peptide peptidase like 2B)
- SQLE (squalene epoxidase)
- SRC (SRC proto-oncogene, non-receptor tyrosine kinase)
- TARBP1 (tRNA guanosine 2 -O-methyltransferase TARBP1)
- TGFB3 (transforming growth factor beta 3)
- TMEM50A (transmembrane protein 50A)
- TRAK2 (trafficking kinesin protein 2)
- VPS26C (VPS26 endosomal protein sorting factor C)
- ZBTB35 (zinc finger and BTB domain containing 35)
- ZNF395 (zinc finger protein 395)
- ZNF821 (zinc finger protein 821)
- ZNF83 (zinc finger protein 83)
- ZNF862 (zinc finger protein 862)

Down-regulated or lower (75):
SENP6, ASPM, P2RY2, BTG3, CPOX, TWF2, KCNMA1, RBCK1, CHPF2, RABEPK, LOC100287483, CSN2, MFNG, TBC1D31, CCNC, AK2, LBP, CFLAR, ZNHIT6, CROCCP3, COPS8, BRCA2, DMPK, ALG6, DTNA,
CAPG, ACAT2, KRT8P12, TALDO1, KIAA0509, DNAJC22, CYP2C18, DNAJC4, ENPP1, DDIT4, ZNHIT3, TRMT5, CELSR3, FN1, PIN1, FAS, CCKBR, NHLRC2, GRM8, ADCY9, DDX19A, FZD9, DDX31, CSN1S1, IDH3A,
AFM, ASGR2, ARF4, CREB1, BET1, CHML, KLHL9, HLA-DRA, FGF8, CYP39A1, KCNH6, FZD7, CYP4B1, CDC14B, ZNF787, APMAP, TANC2, ENDOU, RAB27A, TMEM230, AFF1, DTX3, AICDA, DNAH17, PSMC6
